# CPC001 PC3 24H-r(+)-skf-81297-10.0

Organism: Homo sapiens
Source: Enrichr library LINCS L1000 Chem Pert
Set type: genes differentially expressed after treatment with a drug or compound
Resource: https://clue.io/

Up-regulated or higher (86):
ACTL7A, ADCY2, ADD3, ADH5, ANP32A, ANXA2P1, ANXA2P2, AOX1, AP3S2, APEH, ARF4, ARHGAP12, ARHGAP35, ARHGEF18, ASCL1, ASRGL1, ATP11A, ATP5PO, ATP9A, BCAT2, BHLHE40, BMAL1, C11orf71, C2CD5, CA14,
CABP5, CASP6, CBLL1, CCL25, CD4, CD55, CDH3, CDHR1, CDK10, CDKN2A, CEP76, COL8A2, COX8A, CPA4, CPD, CYP2W1, DCAF10, DNAH9, DNAJB4, DNMT3L, DRD2, DUSP22, DVL2, DYNC2LI1, EMX1,
ENTREP3, EPOR, ERLIN1, FAM13B, FOXRED2, GNL3L, GPRASP3, GREM2, GRID2, GRIK1, GTSE1, HESX1, HSD17B11, IGF2R, IGFALS, JUN, MAIP1, MLEC, MNAT1, MVB12B, NOP14-AS1, PHKB, PMPCA, PTPRC, RBM15B,
RRP8, SLC27A3, SNCA, ST3GAL6, STX1A, TAF6, TBC1D31, TRIM13, UBE2C, UTP25, VIPAS39

Down-regulated or lower (21):
OXCT1 CSH1 AMH GRN ARL1 HLTF EGFL6 DSG2 DR1 DTNB AGRN BATF CD320 GPX7 PTMA STK25 HADHA TRAM2 GTF2A1 GMNN TNFRSF25
